Organism: Homo sapiens
Source: Enrichr library LINCS L1000 Chem Pert
Set type: genes differentially expressed after treatment with a drug or compound
Resource: https://clue.io/

Up-regulated or higher (128):
- KNL1 (kinetochore scaffold 1)
- URI1 (URI1 prefoldin like chaperone)
- TANK (TRAF family member associated NFKB activator)
- ATXN2L (ataxin 2 like)
- NOTCH1 (notch receptor 1)
- PSMD13 (proteasome 26S subunit, non-ATPase 13)
- ARHGAP35 (Rho GTPase activating protein 35)
- RHOV (ras homolog family member V)
- HOMER2 (homer scaffold protein 2)
- ATP6V0E1 (ATPase H+ transporting V0 subunit e1)
- GUCY1B1 (guanylate cyclase 1 soluble subunit beta 1)
- BCKDK (branched chain keto acid dehydrogenase kinase)
- PTMA (prothymosin alpha)
- TRIM13 (tripartite motif containing 13)
- TBC1D1 (TBC1 domain family member 1)
- COPZ2 (coat protein complex I subunit zeta 2)
- BSPRY (B-box and SPRY domain containing)
- GABRA3 (gamma-aminobutyric acid type A receptor subunit alpha3)
- FBXL12 (F-box and leucine rich repeat protein 12)
- BIRC2 (baculoviral IAP repeat containing 2)
- CLTB (clathrin light chain B)
- REG1CP (regenerating family member 1 gamma, pseudogene)
- HNRNPA3 (heterogeneous nuclear ribonucleoprotein A3)
- GTF2H3 (general transcription factor IIH subunit 3)
- ADH5 (alcohol dehydrogenase 5 (class III), chi polypeptide)
- CDKL3 (cyclin dependent kinase like 3)
- ADCYAP1 (adenylate cyclase activating polypeptide 1)
- APOO (apolipoprotein O)
- CACYBP (calcyclin binding protein)
- HEMK1 (HemK methyltransferase 1, mitochondrial release factors N(5)-glutamine)
- PRKD2 (protein kinase D2)
- GSC2 (goosecoid homeobox 2)
- NKAPD1 (NKAP domain containing 1)
- CCR9 (C-C motif chemokine receptor 9)
- CPD (carboxypeptidase D)
- CDC42EP1 (CDC42 effector protein 1)
- GPC1 (glypican 1)
- HIGD1B (HIG1 hypoxia inducible domain family member 1B)
- PKP3 (plakophilin 3)
- EN1 (engrailed homeobox 1)
- ANXA4 (annexin A4)
- CRY2 (cryptochrome circadian regulator 2)
- SPACA9 (sperm acrosome associated 9)
- DICER1 (dicer 1, ribonuclease III)
- CTF1 (cardiotrophin 1)
- PHGDH (phosphoglycerate dehydrogenase)
- DGCR11 (DiGeorge syndrome critical region gene 11)
- POU5F1P4 (POU class 5 homeobox 1 pseudogene 4)
- CD44 (CD44 molecule (IN blood group))
- AASS (aminoadipate-semialdehyde synthase)
- GNAQ (G protein subunit alpha q)
- DCLK1 (doublecortin like kinase 1)
- CEP76 (centrosomal protein 76)
- C5 (complement C5)
- PRG4 (proteoglycan 4)
- DTL (denticleless E3 ubiquitin protein ligase adapter)
- GAPDH (glyceraldehyde-3-phosphate dehydrogenase)
- CDH3 (cadherin 3)
- UBE2C (ubiquitin conjugating enzyme E2 C)
- CCT8 (chaperonin containing TCP1 subunit 8)
- LAP3 (leucine aminopeptidase 3)
- KATNA1 (katanin catalytic subunit A1)
- AK2 (adenylate kinase 2)
- EIF1AX (eukaryotic translation initiation factor 1A X-linked)
- CDC5L (cell division cycle 5 like)
- PLPBP (pyridoxal phosphate binding protein)
- FBXL6 (F-box and leucine rich repeat protein 6)
- GYS1 (glycogen synthase 1)
- OR10H2 (olfactory receptor family 10 subfamily H member 2)
- AKAP8L (A-kinase anchoring protein 8 like)
- PID1 (phosphotyrosine interaction domain containing 1)
- ATP1A1 (ATPase Na+/K+ transporting subunit alpha 1)
- CFH (complement factor H)
- TAF4 (TATA-box binding protein associated factor 4)
- DERA (deoxyribose-phosphate aldolase)
- PTK2B (protein tyrosine kinase 2 beta)
- UTP14A (UTP14A small subunit processome component)
- POLD4 (DNA polymerase delta 4, accessory subunit)
- ABCA4 (ATP binding cassette subfamily A member 4)
- AP2S1 (adaptor related protein complex 2 subunit sigma 1)
- COPZ1 (coat protein complex I subunit zeta 1)
- GRN (granulin precursor)
- DSG2 (desmoglein 2)
- CCL25 (C-C motif chemokine ligand 25)
- GUCY1B2 (guanylate cyclase 1 soluble subunit beta 2 (pseudogene))
- HNF4G (hepatocyte nuclear factor 4 gamma)
- MAPRE3 (microtubule associated protein RP/EB family member 3)
- HSP90B1 (heat shock protein 90 beta family member 1)
- BCL10 (BCL10 immune signaling adaptor)
- MELK (maternal embryonic leucine zipper kinase)
- HCG4B (HLA complex group 4B)
- AQP1 (aquaporin 1 (Colton blood group))
- JUN (Jun proto-oncogene, AP-1 transcription factor subunit)
- TCP10L (t-complex 10 like)
- FLJ42627 (uncharacterized LOC645644)
- COL1A1 (collagen type I alpha 1 chain)
- BBX (BBX high mobility group box domain containing)
- NREP (neuronal regeneration related protein)
- TCF20 (transcription factor 20)
- CSF3R (colony stimulating factor 3 receptor)
- ARHGEF3 (Rho guanine nucleotide exchange factor 3)
- USP15 (ubiquitin specific peptidase 15)
- LOXL1 (lysyl oxidase like 1)
- PPP1R17 (protein phosphatase 1 regulatory subunit 17)
- FAH (fumarylacetoacetate hydrolase)
- RNH1 (ribonuclease/angiogenin inhibitor 1)
- ARHGAP33 (Rho GTPase activating protein 33)
- ZNF586 (zinc finger protein 586)
- CORO1A (coronin 1A)
- KLHL26 (kelch like family member 26)
- EDA (ectodysplasin A)
- TFDP1 (transcription factor Dp-1)
- ARL6IP1 (ARL6 interacting reticulophagy regulator 1)
- PHKA1 (phosphorylase kinase regulatory subunit alpha 1)
- HSPH1 (heat shock protein family H (Hsp110) member 1)
- HIGD2A (HIG1 hypoxia inducible domain family member 2A)
- HLF (HLF transcription factor, PAR bZIP family member)
- CASC3 (CASC3 exon junction complex subunit)
- HAUS5 (HAUS augmin like complex subunit 5)
- VWA7 (von Willebrand factor A domain containing 7)
- ADD3 (adducin 3)
- DHTKD1 (dehydrogenase E1 and transketolase domain containing 1)
- KHDRBS1 (KH RNA binding domain containing, signal transduction associated 1)
- CALM3 (calmodulin 3)
- PSMA7 (proteasome 20S subunit alpha 7)
- ZNF821 (zinc finger protein 821)
- TLCD3A (TLC domain containing 3A)
- PLCE1 (phospholipase C epsilon 1)

Down-regulated or lower (71):
- ABCE1 (ATP binding cassette subfamily E member 1)
- ABCG1 (ATP binding cassette subfamily G member 1)
- AICDA (activation induced cytidine deaminase)
- ALDH9A1 (aldehyde dehydrogenase 9 family member A1)
- ALDOA (aldolase, fructose-bisphosphate A)
- ALX4 (ALX homeobox 4)
- APMAP (adipocyte plasma membrane associated protein)
- APOC2 (apolipoprotein C2)
- ARHGEF17 (Rho guanine nucleotide exchange factor 17)
- ASAH1 (N-acylsphingosine amidohydrolase 1)
- ASB1 (ankyrin repeat and SOCS box containing 1)
- ASS1 (argininosuccinate synthase 1)
- ATG3 (autophagy related 3)
- ATP6V1D (ATPase H+ transporting V1 subunit D)
- BCAR3 (BCAR3 adaptor protein, NSP family member)
- BGN (biglycan)
- BID (BH3 interacting domain death agonist)
- BLMH (bleomycin hydrolase)
- CACNA1I (calcium voltage-gated channel subunit alpha1 I)
- CACNB1 (calcium voltage-gated channel auxiliary subunit beta 1)
- CALM1 (calmodulin 1)
- CBLN1 (cerebellin 1 precursor)
- CCN2 (cellular communication network factor 2)
- CD7 (CD7 molecule)
- CDC14B (cell division cycle 14B)
- CDC40 (cell division cycle 40)
- CISD1 (CDGSH iron sulfur domain 1)
- CLEC1B (C-type lectin domain family 1 member B)
- CPSF1 (cleavage and polyadenylation specific factor 1)
- CTSE (cathepsin E)
- CYP2A7 (cytochrome P450 family 2 subfamily A member 7)
- DDX3X (DEAD-box helicase 3 X-linked)
- DNASE1L1 (deoxyribonuclease 1 like 1)
- DOCK6 (dedicator of cytokinesis 6)
- DPP6 (dipeptidyl peptidase like 6)
- EGFR (epidermal growth factor receptor)
- EIF2B1 (eukaryotic translation initiation factor 2B subunit alpha)
- ENPP1 (ectonucleotide pyrophosphatase/phosphodiesterase 1)
- FAM149A (family with sequence similarity 149 member A)
- FGA (fibrinogen alpha chain)
- FKBP1A (FKBP prolyl isomerase 1A)
- GAB2 (GRB2 associated binding protein 2)
- GABRE (gamma-aminobutyric acid type A receptor subunit epsilon)
- GAD1 (glutamate decarboxylase 1)
- GATA3 (GATA binding protein 3)
- GNAI3 (G protein subunit alpha i3)
- HAND2 (heart and neural crest derivatives expressed 2)
- HLA-DMA (major histocompatibility complex, class II, DM alpha)
- HLA-DRA (major histocompatibility complex, class II, DR alpha)
- HS3ST1 (heparan sulfate-glucosamine 3-sulfotransferase 1)
- IPO13 (importin 13)
- KCTD12 (potassium channel tetramerization domain containing 12)
- KHDC4 (KH domain containing 4, pre-mRNA splicing factor)
- LPGAT1 (lysophosphatidylglycerol acyltransferase 1)
- LRPAP1 (LDL receptor related protein associated protein 1)
- MAPKAPK2 (MAPK activated protein kinase 2)
- NOP14-AS1 (NOP14 antisense RNA 1)
- NUS1P3 (NUS1 pseudogene 3)
- PARP2 (poly(ADP-ribose) polymerase 2)
- PIK3R4 (phosphoinositide-3-kinase regulatory subunit 4)
- POP4 (POP4 ribonuclease P/MRP subunit)
- RALA (RAS like proto-oncogene A)
- RECK (reversion inducing cysteine rich protein with kazal motifs)
- RPN1 (ribophorin I)
- RXYLT1 (ribitol xylosyltransferase 1)
- SMNDC1 (survival motor neuron domain containing 1)
- STAT5B (signal transducer and activator of transcription 5B)
- TMEM109 (transmembrane protein 109)
- TMEM230 (transmembrane protein 230)
- TSKU (tsukushi, small leucine rich proteoglycan)
- TWF2 (twinfilin actin binding protein 2)

Gene list: CPC014 HA1E 6H-stock1n-27488-10.0
